# HIPK1_knockout_170_GSE39253

Organism: Homo sapiens
Source: Harmonizome dataset GEO Signatures of Differentially Expressed Genes for Kinase Perturbations
Set type: kinase perturbation
Association: gene-kinase associations by differential expression of gene following perturbation of kinase
Measurement: gene expression by microarray

Increased expression (300):
TCF21, SNX12, PI16, FUT1, RNGTT, MBIP, INPP5B, KLF13, IQCB1, LUC7L, GRPR, SCN4A, SLC2A8, TOP3A, FMC1, RNF34, CD19, OR5V1, RNF38, SLC3A2, ZNF184, TRIM27, SEC23B, IPO11, SFTPB,
TACR2, CHRM4, SRPK1, PRIM2, ZBTB24, TWSG1, UMPS, HACE1, DMTF1, BBS2, PCP2, IFTAP, PIGS, CASP2, CDC5L, ANAPC13, CORO2B, SGO1, SIGLEC8, CHAF1A, FXYD5, EPHA5, BRCA1, BCL3, BRD8,
PBX3, MICAL3, ANPEP, PON2, MEA1, FIZ1, TRAF3, TAF15, PANX1, POLH, RAB24, NDE1, COPG2, ASH1L, DAZAP2, CA2, DGCR8, PDCD7, REG1B, PCCA, AP3S1, PROK2, CDCA5, CCR5, TRIM10,
TLK2, BRD7, PRODH2, EPCIP, SLC25A14, ARRB2, PCNX1, DMD, RARA, CRYGD, SLF1, KCTD6, TCEAL1, ZNF878, MAP1LC3B, AP4S1, LRRC3, EEF1A1, SEC61A2, ZDHHC6, VAMP4, MTX1, ZFP62, CCNT1, RABGAP1,
OR10H3, LAG3, VRK1, CAMKK2, TLL1, PIGC, RACGAP1, GPT2, SSH3, PSMB5, ZNF622, FCHSD2, CLSTN2, ARCN1, CENPA, ZNF346, MTF2, LIN7B, OPHN1, ADAR, TRIT1, SCARB2, SERPINA12, EPHA6, ITGA4,
SUFU, ACTL7A, CRY1, CHN1, GPX7, HMGCL, PLCL2, IL12A, ADRA2B, HLA-G, HM13, GTF3A, RAB18, NSDHL, SLC26A11, RSBN1, RUFY2, GJA8, PIGA, KCTD5, SLC4A8, PPP1R8, PANK2, CYP4A11, PPHLN1,
BLOC1S1, CDH11, SLC15A4, ARMCX3, AKR7A2, ACO2, POLE, TMC7, PNRC2, PHTF2, ABHD6, RAB3IP, VTI1B, NLK, MBD4, PAX6, BCKDHA, NKD2, CRIM1, DNAJB7, MBD1, AATF, CDK6, ACTR1B, DEDD2,
TEX264, TAX1BP3, BET1L, B3GALT6, RRM2, SH3BGRL, RAB22A, GOLGA2, LDLR, GPHN, SP1, PLXNC1, USP47, WDR33, VEZF1, AP3B1, MKKS, TRIM32, UBE2L6, EIF4ENIF1, PRSS12, TPMT, GRPEL2, NEK6, CRLF3,
EPOR, COG1, SLC22A5, NOL4, EFS, PANK4, ST13, OR10Z1, C3orf52, DDX17, DEDD, CLPP, NFE2, PDE10A, SLC35E4, AURKC, CDKL2, PEX12, ITM2C, SAXO6, RNF4, RBP3, ABCA5, SARS2, KMT5B,
ALAD, MELK, CAPN10, TRIM31, IL17RD, JAG1, IMPA1, HAPLN4, BAIAP2, FZD3, EHD3, CAMLG, TNFRSF11B, ARF5, RAD51C, VIPR2, SLC35D1, CPOX, APBA3, SIM2, EGLN1, RHOBTB2, DPAGT1, PPT1, PLEKHM1,
BCL6, GNGT2, CREG1, TRIM59, GLI3, EIF4EBP3, KCTD13, NEIL1, IKBKB, SLC17A2, STAM, CLMB, FBXO7, WEE1, DCK, IDI1, TNFRSF10A, BECN1, ATRNL1, SOX1, MKRN1, CYP7B1, LIMS1, EGLN3, AARS1,
TXN2, NINJ2, NKD1, P2RX1, DDX28, SNX10, PLEKHJ1, CHCHD6, UROD, GLMP, GOLGA7, INSIG2, CYP39A1, GMEB2, ACAT2, SEPTIN6, PLAT, GANAB, LPIN2, ZFX, AFMID, NICN1, PTPRM, SF3A1, LIMD1

Decreased expression (300):
METTL27, SLURP1, VPREB1, GRIN3B, SLC34A3, KIF5B, GABRQ, MMP14, ADAM32, OR13F1, CD109, GPC6, CCL21, GUCA2A, OR4K2, OR1L8, CCR4, TCF4, NTF3, ARID2, PCDHB11, UNC5C, TUBG2, MGST1, FEN1,
HIP1, CDC23, ELOVL3, MC5R, KCNC1, TPM3, SSTR3, RGS9, CRIPTO, HPD, ANKRD16, SIX3, IL18BP, OR6C75, BCOR, SCNN1B, TRIM17, CLEC4M, VILL, CSNK1E, SYNGR1, KCNN4, GUCY2D, DLX4, SH3BGRL3,
RNF24, ADGRG2, GRIK5, SDC3, GPC5, DDX27, RPS20, AK2, DAPP1, VGLL4, OR4C46, NKX2-3, PAX4, GNB3, KLHL18, TRPC7, UBE2J2, RPS11, OR13A1, GNMT, SLC39A14, FMO3, TMEM14A, RNASE1, PRG2,
NR4A2, MSC, ACIN1, P2RY12, TAS2R39, SLC6A18, HIVEP3, CRISP2, ATP6V1G2, APAF1, SESN2, LDB2, UNC119, RIMS2, SYT3, CHRM2, TPT1, CAPZA3, CSF2RA, PJA2, CBLIF, ARHGAP4, KCNJ10, LZTS2, OR2AP1,
HPCAL1, ADGRB2, C12orf57, PCDHB2, CACNG5, GRIK2, B4GALT4, FXYD7, AP2S1, POU6F1, RPL37, TRIB1, CELSR2, ATP6V0A4, C22orf23, TLR9, CRTAM, SLC22A13, CNR2, AMOTL2, BTLA, DISC1, PRG3, FGD2, PKHD1,
PADI6, LRRC10, RAMP3, IDH2, KCNK4, RGL1, EIF4EBP2, MSH5, THRB, SLC39A3, OR1S1, OR52D1, ILF3, E4F1, TRIM47, ABCG1, ANKRD23, MRPL39, REG1A, BRD2, GKAP1, SELE, FBXW8, AJM1, SH3GLB2,
PACSIN1, GAB3, OR2A25, PLCD3, PPEF2, CSPG4, OMP, MYH9, TRIM28, ITPR2, CACNA2D1, VEGFB, NTSR1, STRN4, GARNL3, EPX, ATOH8, MRGPRF, SLC36A2, NFE2L3, NRL, TACR3, PLK3, OR4D6, PCDHB15,
RTN3, OR2D3, OR51I2, SLC25A5, MRPS18A, FGF6, CDK10, OR51I1, IQSEC2, TCL1A, GTF2E1, MAFG, COASY, OAZ1, CLBA1, WBP4, TLE2, RPL22, XPO7, CD163, RAB13, CCL13, CETN1, IL23A, TTYH1,
ASB18, INPP5E, SLC16A7, PCDHB6, OR56A5, BTF3, MMP17, OMG, RASGEF1B, TRAPPC5, GCA, DLX5, PHC3, LETM1, OR2H2, RNF31, FGF11, MUSK, GABRR1, ADAMTS5, RNF41, FREY1, HEY1, OR5P2, FOXD2,
SNX9, RYR2, IRF4, MBP, NTAN1, MEFV, CRX, OR5D16, CAPS2, ZC3HAV1, SELP, NDUFA10, CDKN2B, PPIE, ABCA2, KATNAL1, ASB10, MAEA, GPI, TNMD, CD244, NPTX2, OR51S1, TAS2R7, NR4A1,
MEI1, OR10A4, HDGFL2, MYH14, FGF16, KIAA0825, PELI1, CTPS2, CBX4, STK35, OR5K1, OR51B6, PDE6A, E2F1, SH3BP5, FOXO3, TP63, YWHAE, ABCA4, FIGLA, USP29, PSMB1, BAAT, ADGRE5, CX3CR1,
COL9A3, IRAG1, PDE3A, COG4, PRRG4, TNFSF13B, NCOR2, ZNF296, DENND2B, MAMDC2, RPS10, TCERG1, NUP93, PIAS3, PPP1R16B, SEPTIN9, KCNK12, DNASE1L3, GNAI2, EYA1, STK32B, VEGFD, KLK7, CACNA2D2, CHM

Study: GSE39253
Link: http://www.ncbi.nlm.nih.gov/geo/query/acc.cgi?acc=GSE39253
